# RPS23

Organism: Homo sapiens
Source: CM4AI KOLF21J CRISPRi Gene Perturbation Atlas, Harmonizome

Up-regulated genes (336):
A2M, ABHD12B, ACADM, ACP3, ADAMTS13, ADCY4, ADCY8, ADORA2A, AGMAT, AKAP6, ALKAL1, ALOX12, ANKLE1, ANKRD44, AOAH, AOX1, ARL2, ASCL1, ATG9A, ATP10A, ATP1A4, AVIL, BHLHA9, BHLHE22, BOLA2B,
BRIP1, BTN2A2, BTN3A2, C10orf88, C1QTNF12, C20orf204, C8orf58, CACFD1, CALHM1, CASP10, CC2D1B, CCDC183, CCDC22, CCDC69, CD200R1L, CDH15, CDK2, CENPE, CEP126, CFAP45, CHST4, CIMAP3, CLCN7, CLDN20, CLK1,
CLSTN1, CLSTN3, CNTFR, CNTNAP1, COCH, COL6A6, COQ3, CRTAC1, CTBP2, CTNS, CTSO, CYB561D2, CYP2A13, DAB2, DACT3, DES, DFFB, DIDO1, DNAAF4, DNAH17, DNAJC6, DNALI1, DOP1B, DPPA2, DUSP13B,
ECHDC2, EFCAB7, EIF3C, EML5, ENTHD1, EPHA3, ESRRG, F8A1, FAM219A, FAM53A, FAM81A, FANCD2OS, FBP2, FBXL6, FEM1A, FERMT3, FKRP, FMO5, FSTL5, GALNT13, GALNT5, GARIN1B, GATB, GEM, GHDC,
GHRL, GK, GNMT, GNPTG, GOLGA2, GP6, GPR143, GPR156, GRAMD1C, GZF1, H2BC6, HADH, HAP1, HAUS3, HDAC11, HEXIM2, HHATL, HIGD1B, HNRNPH2, HPDL, HYCC2, ICOSLG, IDUA, IFNGR1, IGF2BP1,
IGFBP5, IL11, IL13RA1, IL15, IL17RB, INSYN1, IQCB1, IRF3, JAKMIP1, KCNAB1, KCNB2, KCNH3, KCNJ4, KCNT1, KDM1B, KHDC1, KIAA1549L, KIF19, KIRREL2, KLF9, KLK13, KLK7, LAMB4, LIPI, LIX1L,
LMOD1, LOC122539214, LRFN5, LSM11, LYRM9, MALL, MAP3K6, MAPT, MARCHF10, MED22, MFSD6, MGAT5B, MITF, MLLT1, MLYCD, MN1, MRPS9, NAB2, NANOGP8, NCOA4, NDST2, NFASC, NFKBIA, NHLH2, NKRF,
NLRP2, NPFFR2, NR3C2, NRGN, NRK, NRP1, NRXN1, NUP62CL, OR3A2, PCBP4, PCDH19, PCDHA7, PCGF1, PCGF5, PCSK6, PCSK9, PDE12, PEBP4, PEX39, PGLYRP1, PIANP, PILRB, PIP5KL1, PITPNM2, PIWIL2,
PLA2G12A, PLAGL1, PLLP, PNPLA6, POFUT2, PON3, POPDC2, PPARGC1A, PPFIA4, PPFIBP2, PPP2R2D, PRAF2, PRODH, PROK2, PRSS35, PSMB9, PSMG1, PSTK, PSTPIP2, PTGR1, PTGR3, PYGM, RAB8B, RAP2C, RASD2,
RASSF6, RASSF9, RCOR3, RDH10, RDH16, RFX2, RIBC1, RLN2, RNASE1, RP1L1, RXYLT1, SATL1, SGK2, SHE, SHISA3, SIX5, SKIDA1, SLC14A1, SLC17A6, SLC1A4, SLC25A23, SLC2A4, SLC2A8, SLFN12, SLITRK1,
SLITRK4, SMG9, SMIM41, SNCB, SPACA9, SPAG5, SPESP1, SPHK1, SPMIP4, SPRYD3, SSTR1, SSU72, ST6GALNAC4, STAB2, STAMBPL1, STBD1, STEAP1, STX12, STX1A, SUZ12, SYT15, TAF1A, TAP1, TATDN3, TDRD5,
TEF, TEKT3, TFAP2C, THBD, THOC5, TIMM29, TLR5, TM4SF18, TMEM144, TMEM14A, TMEM170B, TMEM187, TMEM61, TMOD4, TMPRSS9, TMSB15C, TNFRSF1B, TNIP1, TOMM40L, TPGS1, TPRG1L, TPTE2, TRIM3, TRMT61A, TRPV1,
TRPV3, TWIST2, UNC5C, USP27X, USP51, VSTM4, WDR13, WDR5B, WFS1, WNT9A, WRAP53, ZCCHC18, ZDHHC16, ZFAND2B, ZFP2, ZFP37, ZNF14, ZNF222, ZNF256, ZNF367, ZNF396, ZNF415, ZNF416, ZNF526, ZNF527,
ZNF528, ZNF557, ZNF57, ZNF619, ZNF774, ZNF79, ZNF799, ZNF800, ZNF841, ZNG1C, ZUP1
